Organism: Homo sapiens
Source: Enrichr library Table Mining of CRISPR Studies
Set type: hits from tables of published CRISPR screens

Genes (15):
- PYCARD (PYD and CARD domain containing)
- IKBKB (inhibitor of nuclear factor kappa B kinase subunit beta)
- IL6 (interleukin 6)
- MAP3K1 (mitogen-activated protein kinase kinase kinase 1)
- IRAK1 (interleukin 1 receptor associated kinase 1)
- MX1 (MX dynamin like GTPase 1)
- SPP1 (secreted phosphoprotein 1)
- NFKBIA (NFKB inhibitor alpha)
- FADD (Fas associated via death domain)
- CXCL11 (C-X-C motif chemokine ligand 11)
- DHX58 (DExH-box helicase 58)
- CD86 (CD86 molecule)
- PYDC1 (pyrin domain containing 1)
- TLR7 (toll like receptor 7)
- MAPK14 (mitogen-activated protein kinase 14)

Gene set: Antiviral array expressed differentially pcr, PMC6523735 (Table2)
Study: PMC6523735
